Trolox C-2883
Homo sapiens, Enrichr library Old CMAP

Set type: genes differentially expressed after treatment with a drug or compound
Resource: http://www.broadinstitute.org/cmap/

Up-regulated or higher (100):
- ADAM22 (ADAM metallopeptidase domain 22)
- ALK (ALK receptor tyrosine kinase)
- ANO1 (anoctamin 1)
- ARC (activity regulated cytoskeleton associated protein)
- ARHGAP33 (Rho GTPase activating protein 33)
- ARTN (artemin)
- ATP1A3 (ATPase Na+/K+ transporting subunit alpha 3)
- ATP6V0A4 (ATPase H+ transporting V0 subunit a4)
- BMP1 (bone morphogenetic protein 1)
- BTG2 (BTG anti-proliferation factor 2)
- BTN2A2 (butyrophilin subfamily 2 member A2)
- CA9 (carbonic anhydrase 9)
- CDA (cytidine deaminase)
- CDC42EP1 (CDC42 effector protein 1)
- CEMP1 (cementum protein 1)
- CEP41 (centrosomal protein 41)
- CES3 (carboxylesterase 3)
- CFAP410 (cilia and flagella associated protein 410)
- CLEC11A (C-type lectin domain containing 11A)
- CNGB3 (cyclic nucleotide gated channel subunit beta 3)
- COL4A1 (collagen type IV alpha 1 chain)
- COX6A2 (cytochrome c oxidase subunit 6A2)
- CYLD (CYLD lysine 63 deubiquitinase)
- DDX28 (DEAD-box helicase 28)
- DGCR2 (DiGeorge syndrome critical region gene 2)
- DLC1 (DLC1 Rho GTPase activating protein)
- DLX4 (distal-less homeobox 4)
- DNAI2 (dynein axonemal intermediate chain 2)
- ELOVL5 (ELOVL fatty acid elongase 5)
- ERBB2 (erb-b2 receptor tyrosine kinase 2)
- EVI5 (ecotropic viral integration site 5)
- EXOSC1 (exosome component 1)
- FBLN1 (fibulin 1)
- FN1 (fibronectin 1)
- GFI1 (growth factor independent 1 transcriptional repressor)
- GP5 (glycoprotein V platelet)
- H2AC15 (H2A clustered histone 15)
- HAP1 (huntingtin associated protein 1)
- HLA-DPA1 (major histocompatibility complex, class II, DP alpha 1)
- IFIT1 (interferon induced protein with tetratricopeptide repeats 1)
- IGFBP3 (insulin like growth factor binding protein 3)
- IGFBP7 (insulin like growth factor binding protein 7)
- IL1A (interleukin 1 alpha)
- INPP5D (inositol polyphosphate-5-phosphatase D)
- IRF8 (interferon regulatory factor 8)
- IRS2 (insulin receptor substrate 2)
- IZUMO4 (IZUMO family member 4)
- JCAD (junctional cadherin 5 associated)
- LAMC2 (laminin subunit gamma 2)
- LAMC3 (laminin subunit gamma 3)
- LHX1 (LIM homeobox 1)
- LOC729806
- LOX (lysyl oxidase)
- LSP1 (lymphocyte specific protein 1)
- MAPK7 (mitogen-activated protein kinase 7)
- MAPRE3 (microtubule associated protein RP/EB family member 3)
- MLNR (motilin receptor)
- MMP14 (matrix metallopeptidase 14)
- MUC4 (mucin 4, cell surface associated)
- MYCNOS (MYCN opposite strand)
- MYOC (myocilin)
- NDUFB8 (NADH:ubiquinone oxidoreductase subunit B8)
- NUDCD3 (NudC domain containing 3)
- NYX (nyctalopin)
- OAS2 (2'-5'-oligoadenylate synthetase 2)
- OR2F1 (olfactory receptor family 2 subfamily F member 1)
- PARP3 (poly(ADP-ribose) polymerase family member 3)
- PDLIM7 (PDZ and LIM domain 7)
- PIK3IP1 (phosphoinositide-3-kinase interacting protein 1)
- PKP2 (plakophilin 2)
- PLAAT2 (phospholipase A and acyltransferase 2)
- PLEK (pleckstrin)
- PLXNB3 (plexin B3)
- PRDM1 (PR/SET domain 1)
- RAB40C (RAB40C, member RAS oncogene family)
- RARA (retinoic acid receptor alpha)
- RPA4 (replication protein A4)
- RPL18 (ribosomal protein L18)
- SCNN1A (sodium channel epithelial 1 subunit alpha)
- SCNN1B (sodium channel epithelial 1 subunit beta)
- SHANK2 (SH3 and multiple ankyrin repeat domains 2)
- SLC16A5 (solute carrier family 16 member 5)
- SLC52A1 (solute carrier family 52 member 1)
- SLC66A3 (solute carrier family 66 member 3)
- SLC6A6 (solute carrier family 6 member 6)
- SLCO2A1 (solute carrier organic anion transporter family member 2A1)
- STXBP5L (syntaxin binding protein 5L)
- TFDP3 (transcription factor Dp family member 3)
- TGFBR2 (transforming growth factor beta receptor 2)
- TMCC2 (transmembrane and coiled-coil domain family 2)
- TRIM68 (tripartite motif containing 68)
- UBQLN4 (ubiquilin 4)
- UTY (ubiquitously transcribed tetratricopeptide repeat containing, Y-linked)
- VAMP5 (vesicle associated membrane protein 5)
- WASL (WASP like actin nucleation promoting factor)
- XPNPEP2 (X-prolyl aminopeptidase 2)
- XRCC4 (X-ray repair cross complementing 4)
- XYLB (xylulokinase)
- YIF1B (Yip1 interacting factor homolog B, membrane trafficking protein)
- ZNF154 (zinc finger protein 154)

Down-regulated or lower (100):
AAR2, ALG12, ALS2CL, AMPD2, ARHGAP10, ARHGEF26, ARID3B, ATP8B2, B4GALT2, BCAS1, BTF3P12, CA5BP1, CBR1, CCDC6, CCDC91, CCNJ, CCNT1, CD302, CDC37L1, CEP85, CEP97, CLN6, CPSF7, CRYBG3, DEAF1,
DOCK1, DPYSL2, FBXO5, FBXW7, FOSL1, GNG12, GPR87, GUSBP3, H2BC4, HYI, IDI2-AS1, IER3IP1, INTS14, JRKL, KIAA0232, KIF13B, KLF11, KREMEN2, LOC100286972, LOC100288387, LOC100288941, LOC100291860, LOC390998, MAGOHB, MBOAT2,
MCMBP, MCRS1, MICAL1, MRM3, MRPL2, NEAT1, NPY1R, NRGN, OSMR, PACSIN3, PARP16, PCDHA6, PCDHB13, PISD, PLA2G10, PLEKHM2, PMCH, PPP3R1, RASSF1, RNF170, RPAIN, RPAP1, RTL10, SEC22A, SEMA4A,
SENP7, SIDT1, SLC31A1, SLC38A12, SMG1, SYBU, SYNE2, TBX19, TIMM50, TM6SF1, TMA16, TRIM45, TSPYL2, TTC23, USP36, USP6NL, VPS39, WDR76, YY2, ZBED1, ZBTB3, ZNF282, ZNF573, ZNF747, ZNF770
